Gene list: LJP006 SKBR3 24H-JW-7-24-1-0.37
Species: Homo sapiens
Database: Enrichr library LINCS L1000 Chem Pert
Set type: genes differentially expressed after treatment with a drug or compound
Resource: https://clue.io/

Up-regulated or higher (38):
GAS6 ABCC3 MET HNMT EPAS1 NRIP1 LGALS3BP KRT19 NEDD4L RIN2 CEACAM6 PYGL DENND1B PLEKHA5 CTSZ TSPAN4 HGF SELENOP FN1 MMP9 COCH PFKM IGFBP7 RPS4Y1 LGALS3
STC2 LRRC17 CD9 PAM CYTH1 REEP5 EZR RNASE1 TM4SF1 EEF1A2 HLA-DQA1 OBSL1 GDF15

Down-regulated or lower (34):
- CDC25A (cell division cycle 25A)
- LRP4 (LDL receptor related protein 4)
- HMGCS1 (3-hydroxy-3-methylglutaryl-CoA synthase 1)
- HOXB2 (homeobox B2)
- LSM5 (LSM5 homolog, U6 small nuclear RNA and mRNA degradation associated)
- ATAD2 (ATPase family AAA domain containing 2)
- PLAC8 (placenta associated 8)
- CD36 (CD36 molecule (CD36 blood group))
- IFRD2 (interferon related developmental regulator 2)
- EMP3 (epithelial membrane protein 3 (MAM blood group))
- PLK1 (polo like kinase 1)
- SCD (stearoyl-CoA desaturase)
- FABP5 (fatty acid binding protein 5)
- AZGP1 (alpha-2-glycoprotein 1, zinc-binding)
- CDKN2C (cyclin dependent kinase inhibitor 2C)
- CXCL12 (C-X-C motif chemokine ligand 12)
- SELL (selectin L)
- SCGB2A2 (secretoglobin family 2A member 2)
- TGFBR3 (transforming growth factor beta receptor 3)
- TNC (tenascin C)
- CEP15 (centrosomal protein 15)
- MELK (maternal embryonic leucine zipper kinase)
- AKR1B10 (aldo-keto reductase family 1 member B10)
- SORBS1 (sorbin and SH3 domain containing 1)
- NAT1 (N-acetyltransferase 1)
- HIGD1A (HIG1 hypoxia inducible domain family member 1A)
- RARRES1 (retinoic acid receptor responder 1)
- TFAP2B (transcription factor AP-2 beta)
- KIF20A (kinesin family member 20A)
- LMO3 (LIM domain only 3)
- FZD7 (frizzled class receptor 7)
- ZMIZ1 (zinc finger MIZ-type containing 1)
- SACS (sacsin molecular chaperone)
- FADS2 (fatty acid desaturase 2)
